# CPC003 HA1E 6H-gamma-linolenic acid (18:3 n-6)-10.0

Organism: Homo sapiens
Source: Enrichr library LINCS L1000 Chem Pert
Set type: genes differentially expressed after treatment with a drug or compound
Resource: https://clue.io/

Up-regulated or higher (176):
TM4SF1, HTR3A, IL12A, INO80B, APEH, DPF2, PPP1CA, ETAA1, SLC26A1, OGFOD1, KERA, TAPBPL, NR4A3, KCNK5, CLCNKB, ANAPC5, TJAP1, ZRSR2, CPD, PSMD10, KDM5B, CDH3, SERPINA6, NPTN, PLCE1,
KLHL22, HNRNPA3, AOX1, KAZN, NR4A1, ENDOU, WFDC8, MDN1, CRYGB, DICER1, CCL2, KDELR2, CCND2, PPFIBP2, DUSP11, NCR3, HTR5A, MAP3K7, TCF3, RPAP1, YME1L1, MSX1, PTMA, ST8SIA3, TCP11L1,
ZNF33B, TCP10L, TMEM223, PTN, ACD, CXCR4, ATN1, NPTX1, KCNQ2, KLHDC8A, MPZL1, PIP4K2A, PLXNB2, MACF1, IMPG1, ADGRG1, ATP11B, KCNMA1, JAK3, FERMT2, NPEPL1, DEFB1, EPOR, IFT122, UCP3,
DKFZP434A062, REEP5, TCF12, PPIA, FBXO7, APMAP, GSAP, ITGA2B, CYP1A2, BAG3, NOX4, ITPK1, CEP76, ESYT1, OLFML2B, JUN, SYNRG, TGM2, GPRASP3, PRPF18, PDLIM4, PSD4, ITCH, TCP10L3, IL17RC,
KRT4, KDM4B, SPICE1, IREB2, LOC145678, IL6ST, NTRK2, LHCGR, C2CD5, HLA-DRA, MTA1, CPOX, TMT1A, LRTM1, NRP1, MEAK7, INHBE, TDRD3, HUS1, WSB1, PRNP, ZNF821, ZNF93, OSBPL7, TCEAL4,
H2BC8, TBC1D1, IL16, DNMT1, PGM5, POLR2I, ITGBL1, GABPB1, KNG1, ABCA1, COPS8, IFT81, LOC100170939, TMEM230, ITPR1, COPS7B, CRYGC, KIR3DL1, CDC14B, ARHGAP19, TXNRD1, IQGAP1, HUNK, L1CAM, CRYGA,
IRF1, B9D1, SIGLEC8, UBR7, ZNF83, IGKC, KCNJ16, ARHGEF4, AOC2, ENPP1, ATP2B3, INTS9, OPRM1, PLPBP, MTMR7, PPIC, PIP, PNP, CCDC86, ITGA10, NCR1, PRKX, CEP104, RIPOR1, TANK,
OAZ2

Down-regulated or lower (66):
ESRP2 NCK2 CEP83 KDELR2 GLP2R COBLL1 ATF7IP BABAM2 GALR3 MNAT1 HCG4B TNK2 EGR4 GREM2 ASAP3 HEG1 ADRB3 ACSBG1 RECK ERMP1 BTC DIAPH1 VPS28 CCL5 CNPPD1
ADI1 PRKACA CREM DKFZP547G183 CFLAR ESS2 CIB2 BUB1 BMP2K PLEKHJ1 AKR1C1 GDI2 AHNAK GP9 ABCF3 AIMP2 CBL AKAP8 CENPM COPS7A SUGCT CEP85 DEPDC5 RTN2 ADO
EHMT1 DAG1 CTSD CPS1 ARHGAP15 AP3S2 CSTF1 LINC00588 BCAT1 CHIC2 CEP135 ADCY2 GATA3 TPM1 CDH2 BRD4
